# GSE158431 2 V 0 PIOGLITAZONE MOUSE

Organism: Mus musculus
Source: Enrichr library RummaGEO DrugPerturbations 2025
Set type: genes differentially expressed after treatment with a drug or compound
Resource: https://rummageo.com/

Up-regulated or higher (967):
Sox5, Ahi1, Marchf8, Tmem218, Armh4, Ttc4, Fads2, Mturn, Kif6, Rnasel, Fbxl20, Ccdc28a, Slc7a4, Nod1, Slc22a17, Pecr, Cemip, Plekha8, Tmem106c, Scn2b, Uros, Dennd5a, Amz2, Cfap410, Tmem260,
Six5, Efcab12, Unc50, Tbc1d22a, Mcee, Alg1, Mtx3, Acadm, Lime1, Hap1, Rcan3, Amer1, Gstz1, Inpp5k, Tle6, Unc93b1, H2az2, Aamdc, ISOC2, Pomk, Btd, Ttc21b, Phpt1, Marchf2, Prpf18,
Pou3f4, Ubxn7, Gpbp1l1, Washc3, Prkn, Trim68, Rasl12, Pwwp3a, Tcf25, Kctd18, Maged2, Naga, Igbp1, Gstk1, Tbc1d21, Ssbp2, Zscan20, Sdf2, Spata24, Dhfr, Ppp1r12b, Nfs1, Ccdc159, Mau2, Tcta,
Hdac1, Sesn1, Rras, Pik3r4, Snapin, Dnhd1, Sytl4, Cep112, Ypel1, Mterf4, Gpt, Helz, Tmem50a, Nr1h2, Ttc23, Dync2h1, Sptbn1, Acat1, Ntan1, Yipf1, Rad50, Naxe, Wdr81, Tmem258, Acadl,
Ephx2, Il11ra1, Etfrf1, Higd2a, Slc31a2, Tgfbr3l, Eef2, Mims2, Dync2li1, Crebrf, Rxrb, Katnip, Foxd1, Bcas3, Abhd8, Ypel4, Map1lc3b, Tprkb, Copz2, Vkorc1, Gatd3a, Slc38a10, Cacng7, Mthfsd, Zfr2,
Tmed4, Pigs, Serac1, Coro1b, Slc25a20, Thap3, Tmem134, Rmnd5a, Amdhd2, Acox3, Ttc38, Retreg3, Hexb, Fcgrt, Cbx8, Prxl2b, Clasp2, Lrrn2, Bltp1, Smarcc2, Tfdp2, Gprasp2, Kif1b, Zkscan14, Snx32,
Atraid, Cyb5d2, Npc2, ZNF205, Apcdd1, Ccpg1, Fat4, Fam120b, Klhl36, Maf1, Shd, Gabarap, Hacl2, Spop, Gle1, ZNF282, Cul9, Wdr45, Tm7sf3, Slc2a8, Pcdhb15, Dqx1, Chmp1a, Pih1d1, Pigv,
Tnrc6b, Mxd4, Hadh, Pnpla7, Tmem176b, Acaa2, Ndufa7, Hyal2, Pofut1, Abhd12, Ufl1, Arid2, Ubxn6, Naglu, ZNF3, Mlec, Hbp1, Rabep2, Mettl4, Tbc1d14, Rab13, Gjb6, Agt, Mlxipl, Sgcb,
Rb1, Cryl1, Cdadc1, Cplane1, Dock6, Upp2, Srl, Asap3, Ago4, Arf5, Pcdhb14, Cnnm3, Guf1, Ccdc14, Coxfa4l2, Vps8, Oga, Top3b, Ogt, Itgb3bp, Eogt, Srsf5, Podxl2, Rfc3, Morn1,
Fkbp14, Ccdc171, Pdk1, Cog4, Ptgr2, Pigg, Zranb3, Pold4, Tap2, Brd9, Btrc, Pex19, Csad, Ppm1k, H2ac19, Mbd4, Acads, Lman2l, Ankrd23, Iyd, Itm2c, Lhpp, Mrpl28, Mtmr3, Tmtc1,
Lrrc56, Vps13c, Acad11, Rsu1, Wdpcp, Cbx7, Ctr9, Msrb1, Rsrp1, Pbxip1, Vwa8, Tmem42, Tmem220, Pik3ip1, Czib, Gprasp3, Plppr2, Kansl1l, Nfia, Tmem175, Phka2, Cntln, Dzank1, Pcnt, Dnah6,
Tafazzin, Gpatch2, Npc1, Atpsckmt, Cnnm2, Prickle2, Ca9, Pld3, Fn3k, Mterf2, Rbpjl, Plod1, Wdr24, Gtf3c3, Trappc12, Klhl24, Adnp2, ZNF251, Kif16b, Tef, Uckl1, Slc17a5, Nagk, Fam32a, Wdr76,
Agpat3, Dpp7, Alg6, Coq9, Dpm3, Erlin2, Smarca2, Ube2h, Serf2, Alpk1, Dop1b, Rftn2, Fbxo36, Creg1, Gas1, Per3, Tatdn3, Gpc2, Pskh1, Katnal2, Prkdc, Bbs10, Tmem98, Stimate, Sesn3,
Sox4, Macrod1, Pias3, Zscan21, Smyd3, Kidins220, Abcc5, Ctso, Pik3c3, Sirt4, SLX1A, Acad10, Lrrc75b, Rpain, Fbf1, Idh1, Plin3, Clcc1, Aldh2, Kdm5a, B4gat1, Xpr1, Cmc4, Ankrd10, Spice1,
Ulk2, Parpbp, Sema6c, Pcmtd2, Akr1e1, Abhd4, Porcn, H1f0, Sirt3, Elac1, Notch2, Mad2l2, Wwox, Ddx6, Akap11, HLA-DMA, Id3, Glg1, Urgcp, Ppp6r3, Kifc2, Slc38a6, Matn4, Gpr107, Tsga10,
Ost4, Hmgn2, Ddrgk1, Dnajc4, Il18, Micu1, Aldh6a1, Cmtm6, Vps35l, Chchd2, Ogdhl, D2hgdh, H3c13, Hadha, Pfdn5, Armh1, Gng7, Hsd17b4, Mmd, Adcy9, Glmp, Msh3, Decr1, Gcdh, Sdhc,
Pink1, Ccdc157, Wrn, Tmem276, Dnal1, Coq8a, Nudt17, Tctn2, Tmem242, Snn, Fam13a, Mon2, Dhtkd1, Nubpl, Wnk1, Lrch3, Ppp2r5c, Fam193b, Sdhaf4, Aaas, Fam227a, Prdx4, Zfp182, Cenpo, Zfp14,
Eps15, Acot13, Ctsa, Man2c1, Mettl26, Stx17, Nicn1, Tcaf1, Mycbp2, Ganc, Ccdc85a, Lgals4, Dsn1, Rnf122, Col27a1, Nudt7, Trappc1, Mettl27, Maged1, Mrpl34, Dcdc2b, Dmac2l, Rbm5, Arsa, Ikbke,
Ankrd35, Snx14, Sppl2a, Pdcd4, Ctsf, Zfand6, Pcca, Fars2, Cfap20dc, Oma1, Pygl, Zbtb37, Stoml1, Angptl4, Slc8a3, Sf3b5, Dhx34, Kiz, Ctps2, Snx29, Bsg, Trmt2b, Aff3, St6galnac3, Htr1b,
Daam2, Igf1r, Ggcx, Mbtd1, Ttf1, Gnpda2, Zswim9, Calcoco1, Hdac3, Trp53i13, FTL, Catsperd, Prmt2, Rbl2, Cyb561a3, Sort1, Cc2d2a, Ankrd42, Dok3, ZNF221, Zfyve27, Tle5, Tspan31, Pgpep1, Tceanc,
Dnaaf4, Tafa1, Hnrnpl, Azin2, IFI27L2, Glb1, Fbn1, Antxr2, Pou3f3, Fancd2, Tmem19, Adam22, Fuz, Anapc11, Bbs2, Med23, Crot, Yipf2, Alkbh3, Wdr35, Cirbp, Mpnd, Hint2, Fam149b, Rin2,
Akr7a5, Rps10, Pde3a, Purg, Ezh1, Sumf2, Pick1, Colec12, Anapc5, Ptpn13, Neil1, Fuca1, Ppp1r21, Aldoc, Iqcc, Spc25, Cby1, Castor1, Slc25a27, Sspn, Fam43a, Tmem177, Plekhn1, St6galnac6, Cfap74,
Exoc4, ZNF558, Ncapd3, Dcaf8, Nnt, Smim20, Mbd5, Cdk5rap3, Hmgxb4, Mettl21a, Pnpla6, Sertad4, Atf7ip, Renbp, Ift46, Drc10, Acyp1, Oplah, Hgsnat, Abcg1, Tbc1d17, Txnip, Dcxr, Jkamp, Habp4,
Inha, Klc4, Etfb, Fam234a, Rpl37a, Saysd1, Poglut3, Fchsd2, Caprin2, Abtb1, Zfp512, Tmem230, Lamtor4, Emc10, Paip2, Cdk2ap2, Slc37a3, Acsf2, Ldaf1, Cd81, Fads1, Gxylt2, Vcf2, Ntn3, Rhobtb1,
Carhsp1, Hsdl2, Rnf32, Parn, Tmem9, Nsun6, Invs, Cpt2, H2ac25, Tspyl1, Blvrb, Leprot, Txndc12, Zkscan5, Hmgn3, Nicol1, Paqr7, Prxl2c, Aga, Marf1, Tmem80, Decr2, Tpmt, Hmg20a, Slc9d1,
Rab29, Dlec1, Scml2, Hdac8, Chid1, Hexa, Cfap70, Tm2d2, Zhx1, Ap2s1, Rag1, Kdelr1, Cfp, Acadvl, Tmem256, Pias1, C1qtnf6, Wnt5a, Atl1, Rad51d, Epm2a, Glt8d1, Pcdhgb1, Entrep2, Bbs9,
Tle2, Antkmt, Vps41, Sox8, Cct6b, Ppox, Arl13b, Vipas39, Rabac1, Lpcat2, Tmed3, Lrp6, Tcf19, Fam120c, Ccdc17, Stim1, Col20a1, Mbtps1, Fkrp, Kiss1r, Crip3, Zcchc4, Prkra, Tor4a, Rnf167,
Supt4a, Ccdc28b, Cox7a2l, Pheta1, Zfp346, Cds2, Dcaf11, Fancg, Cfap96, Ndufa6, Dock7, KIAA0586, Stn1, Tmem139, Mpst, Dbp, Smim14, Foxo4, Ucn, Slc16a8, Nt5c2, Srr, Odr4, Carf, Inpp4a,
Neurl1a, Pgghg, Hdac6, Zc3h6, Rec8, Emilin1, Enpp5, Nqo2, Bub1b, Tex9, Acot11, Ap3s2, Tango2, Fam221a, Orai3, Plekhg1, Xpc, Lnpep, Pxmp4, Echdc3, Atosa, Nme5, Depdc5, Tmub2, Tpp1,
Fam114a1, Tbc1d23, Ctsd, Capn1, Mfge8, Gpx7, Mfsd1, Ncapd2, Zfand1, Tapbp, Pnisr, Cyth1, Pts, Lrsam1, Pgbd5, Asl, Cdk19, Araf, Bckdha, Ip6k1, Mapkbp1, Gpr108, Coasy, Ldlrad3, Pttg1,
Psap, Vamp4, Fgfr2, Hif1an, Snrnp70, Mip, Mindy2, Atg14, Tmem8b, Ddah2, Ifngr1, Ivd, Oaz2, Fam131a, Tcirg1, Fzd9, Pygb, Ift172, Cpt1a, Urod, Scamp5, Aldh9a1, Myzap, Ccdc90b, Casp2,
Elmod2, Kctd12, Ndufs2, Hykk, Mtmr1, Dcaf17, Sned1, Nek8, Evi5l, Aldh7a1, Echdc2, Fyco1, Exo5, Slc39a3, Dguok, Hps1, Slc48a1, Rnaseh2c, Ankrd46, Lrrn1, Fbxo25, Zbtb47, Dnase2a, Plekhm3, Uvssa,
Tk2, Ift140, Rcbtb1, Olfml1, Cntn3, Frs2, Ldah, Rab11b, Hlf, Hemk1, Slc38a9, Fau, Scarb2, Mdm4, Fbh1, Zfp260, Abca7, Wdr11, Tmem35b, Sclt1, Trafd1, Kcnrg, Dnajc18, Cstpp1, Arhgap12,
Ube4a, Lmbr1l, Tmem87b, Rcn3, Tyk2, Asah2, Nek9, Atp9b, ZNF707, Nbr1, Cnot8, Ccdc163, Pgap2, Taf11, Aasdh, Slc35a2, Laptm4a, Peli3, ZNF169, Ergic3, Ddb2, Lamtor2, Trappc6a, Snrnp25, Bace1,
Spg11, Loxl1, Pfkm, Pcdhgb4, Dhdds, Tpgs1, Actr5, Ctsz, Primpol, Cant1, Slc25a40, Entpd5, Nr3c2, Hacl1, Dnajb13, Akap8l, Gfm2, Trrap, Mfhas1, ZNF782, Selenom, Cog6, Avl9, Elk1, Son,
Zbtb24, Dzip1, Dars2, Nckap1, Bsdc1, Scaper, Tbc1d24, Grn, Etfdh, Ucp2, Iftap, Kctd14, Fkbp8, Ndufb3, Efhc1, Lrrc51, Rab40b, Lmbr1, ZNF174, Stag3, Romo1, Acvr2b, Ext2, Ethe1, Pstk,
Ift122, Ccng2, Dusp11, Ndn, Rnf38, Clybl, Pyroxd2, Lrfn2, Commd4, Cpt1c, Pigc, Arsg, Gpat2, Stard8, Ascc1, Slc35b2, Adcy5, Cmtm5, Ap4b1, Haus4, Pcyox1, Ppt1, Spart, Npr2, Stradb,
Paqr6, Abca1, Cep192, Idnk, Ubn1, Rad54b, Tcea3, Wdr19, Rsf1, Polr3gl, SERHL2, Lrrcc1, Commd8, Cpap, Man2b1, Vgll4, Vps39, Zmym6, Tradd, Accs, Galns, Hltf, Siae, Dcaf6, Prob1,
Gpr162, Klf11, Ech1, Hmgcs2, Rnf141, Ppm1h, P3h3, Zfyve1, Igf2, Cryz, Sike1, Clcn4, Serpine2, Spata6, Loxl3, Acp2, Tspan17

Down-regulated or lower (551):
Arl14ep, Pdilt, Gfra1, Il16, Lmna, Lsm12, Des, Piezo1, Slco2a1, Ddx21, Pnpla1, Tecrl, Prmt3, Dkc1, Gldn, Sv2c, Eif3a, Nop14, Krt5, Vsnl1, Grwd1, Got1, Sqle, Megf10, Gart,
Cdc42ep1, Plaur, Plppr3, Ascc3, Apba2, Rars1, Slc5a8, Ppan, Txnrd1, Muc17, Fsip2, Krt17, Ctnna1, Bop1, Slc3a2, Ctla4, Slc6a9, Heatr1, Dock10, P2ry2, Hnrnpab, Wdr74, Cldn18, C6, Mdn1,
Timp1, Kansl2, Bcat1, Slc30a3, Specc1, Reep3, Abce1, Krt80, Oaf, Cavin1, Cct8, Slc17a8, Hormad1, Morc4, Ctps1, Ezr, Mat2a, Emp3, Trmt61a, Nab1, Hsp90aa1, Crb1, Hgh1, Slc26a9, Klhdc8a,
Wdr64, Fndc4, Gtpbp4, Arhgap24, Ptchd1, Amtn, Baalc, Cited1, Ddx39a, Strap, Samd5, Eif2s1, Lrrc8c, Syt2, Cluh, Mboat1, Flnc, Lrrc59, Tac1, Klf5, St18, Smyd2, Pcbp1, Eif2s2, Ank1,
Baz1a, Hivep2, Nop56, Arsj, Nat10, Ybx3, Ctnna3, Krt19, Yrdc, Yars1, Rpf2, Rgs17, Cars1, Prss56, Usp48, Ifrd1, Crlf1, Hmga1, Tinagl1, Fbl, Pck2, Actn4, Serpine1, Rrs1, Nars1,
Pdpn, Rrp12, Gspt1, Naf1, Zyx, Cckbr, Iars1, Stc1, Kmt5a, Slc4a7, Psph, Rin1, Polr1g, Tnxb, Eif5a, Cdv3, Fgf21, Upk3b, Gmnn, Ddx56, Xpo5, Fam185a, Bltp3b, Cdhr3, Mybbp1a,
Plb1, Txk, Dsg3, Zbtb35, Pprc1, Acvr1c, Srsf2, Or10z1, Ranbp1, Eif5, Arhgap40, Atf4, Hdgf, Cav2, Larp1, Or1j4, Rbm3, Timp3, Rit2, Wdr12, Gpr101, Zp2, Aldh1a3, Cpne7, Fam167a,
Prr30, Spta1, Nuak2, Mag, Lrrc4, Prss57, Kif2b, Cnpy1, Ddhd1, Prmt1, Uba2, Seh1l, Or2d3, Wdr1, Ano6, Nlrp14, Ltf, Cxcl14, Cdh17, Tcerg1, Utp20, Elfn1, Eea1, Cers3, Lif,
Sdad1, Lrrc66, Hmgcr, Aen, Msmo1, Arhgdig, Slc6a17, Sars1, Rerg, Gpat3, Pusl1, Wdr77, Mrto4, Cd63, Hand1, Esr1, Ccdc86, Sesn2, Gabrp, Slc1a4, Exosc2, Slc39a10, Slc7a5, Ptges3, Gpt2,
Coq10b, Ppl, Nfe2l2, Slc10a2, Slc7a11, Erlin1, Mical2, Il1rn, Dnah10, Map2, Ptges, KRTAP4-3, Asns, Or6n1, Il1rl2, Lancl3, Eef1e1, Pou3f1, Krtap24-1, Plekha1, Filip1, Dpy19l3, Gsto1, Cyp51, Chrna6,
Dhrs9, Dock3, Steap1, Il1r1, Atp2a2, Hsd17b12, Nr1h4, Krt1, Pnlip, Polr1b, Etf1, Cdsn, Aldh18a1, Calb2, Hoxc10, Eif4g1, Ncs1, Pitx2, Cacna1i, Opa3, Nup210l, Nmu, Tfdp1, Fgb, Pkib,
Bysl, Idh3a, Tmem100, Muc3a, Pa2g4, Rassf1, Medag, Kcnc2, Rexo2, Cry1, Aebp2, Prokr2, Mrps18b, Slc25a5, Dusp5, Lta, Kpnb1, Nav2, Apex1, Ank2, Lins1, Dnajb9, Eprs1, Glis3, Mat1a,
Awat1, Gpatch4, Il4ra, Cct3, Odc1, Nfatc2, Galnt16, Emp1, Anp32b, Ctnnal1, Cd9, Pum3, Marcol, Mthfd2, Hspd1, SI, Nxph3, Cnbp, Prps1, Ttll8, Dmtf1, Pgs1, Cimip5, Mthfd1l, Dgkk,
Sofu1, Pmch, Tnfrsf12a, Eif3b, Tacstd2, Jpt2, Trabd2b, Polr1a, Nifk, C1qbp, Ikzf3, Fgd3, Inf2, Aipl1, Sult1b1, Nptx1, Pax7, Wdr43, Mid2, Or13g1, Tub, Cntnap3, Krt7, Wdr46, Kcnf1,
Cdh9, Ftsj3, Dnase2b, Zdhhc23, Psat1, Mlip, Krt77, Rbms1, Gjb3, Krt8, Mars1, Pus1, Itga3, Cpm, Shmt2, Rp1, Cct6a, Ahnak, Ipo4, Phldb1, Nolc1, Etv5, Lgr6, Tnc, Xpot,
Ubd, Igfbp3, Cltrn, Phactr1, OR6J1, Ltbp1, Slc7a6, Slc39a6, Alox12b, Pno1, Itga7, Nsg1, Bdnf, Tars1, Stra8, Pthlh, Dis3, Fbln7, Ttc9, Npm3, Rrp8, Nrg1, Ubqlnl, Wsb2, Igsf9b,
Upp1, S100a14, Nptx2, Stk40, Srm, Ppp2r5a, Set, Ccdc80, Cdcp1, Gatad2a, OR51C1, Pes1, Meox1, Prmt7, Cth, S100a11, Qtrt2, Rai14, Plagl1, Ammecr1, Nucleolin, Hrh2, Nop58, Best2, Gprc5a,
Mpg, Prok2, Perp, S100a10, Il36rn, Muc19, Atp10a, Tcof1, Ifrd2, Ccnd1, Hmga2, Anp32e, Hnf4a, Hnrnpf, Adra1b, Il22ra2, Egfl8, Atp1a4, Nop2, Prep, Nkain1, Clcf1, Glipr2, Ddit3, B4galt5,
Lin7a, Syt6, Rgs1, Nsun2, Anxa2, Pacsin2, Nutm1, Ebna1bp2, Slc38a1, Hars1, Ntm, Ptrh1, Aimp2, Atic, Tmbim1, Afm, Lhfpl1, Cgref1, Slc17a3, Tex46, Pde10a, Tbc1d1, Ppa1, Slc9a3, Gars1,
Hal, Tnfaip6, Tuba1c, S100a6, Hbegf, Cd244a, Stmnd1, Krt18, Crhbp, Liph, Bmal1, Slc17a1, Arhgap19, Tbcc, Noc2l, Mthfd1, Mast2, Slc7a3, Slc7a1, Lyar, Lpcat4, Tubb6, Cdk18, Ehd2, Ankrd28, Garin5b,
Eif4ebp1, Nhp2, Gnl3, Snrpd1, Acot9, Myo16, Pvalb, Camk1d, Hoxb4, Cryab, Tma16, Cltb, Igfn1, Tgfbi, Myc, Ccer1, Ipo5, Cav1, Pcgf5, Nexmif, Rdh8, Foxn1, Mpped1, Timm8a1, Gap43,
Csnk2a2ip, Cpne8, Penk, Spag17, Fst, Foxn2, Rsl1d1, Ank, Hspa9, Or4d6, Il22ra1, Ywhaz, Gask1b, Rock2, Aars1, Lipi, Rrad, Fev, B3galt6, Il6ra, Slc22a16, Acvr1, Or2b2, Rrp15, Kcnq5

Study: GSE158431
